tolnaftate-4221
Homo sapiens, Harmonizome dataset CMAP Signatures of Differentially Expressed Genes for Small Molecules

Set type: small molecule perturbation
Association: gene-small molecule associations by differential expression of gene following small molecule perturbation
Measurement: gene expression by microarray

Increased expression (98):
- ABAT (4-aminobutyrate aminotransferase)
- ADAM28 (ADAM metallopeptidase domain 28)
- ADGRG1 (adhesion G protein-coupled receptor G1)
- AFF2 (ALF transcription elongation factor 2)
- AGTR1 (angiotensin II receptor type 1)
- AGXT (alanine--glyoxylate aminotransferase)
- ALDH1A1 (aldehyde dehydrogenase 1 family member A1)
- ALPI (alkaline phosphatase, intestinal)
- ALPP (alkaline phosphatase, placental)
- B3GALT2 (beta-1,3-galactosyltransferase 2)
- BRF1 (BRF1 general transcription factor IIIB subunit)
- CAMK2A (calcium/calmodulin dependent protein kinase II alpha)
- CATR1 (CATR tumorigenicity conversion 1)
- CCL21 (C-C motif chemokine ligand 21)
- CD163 (CD163 molecule)
- CD177 (CD177 molecule)
- CD52 (CD52 molecule)
- CDKL5 (cyclin dependent kinase like 5)
- CHI3L1 (chitinase 3 like 1)
- CLEC4A (C-type lectin domain family 4 member A)
- CPSF1 (cleavage and polyadenylation specific factor 1)
- CRH (corticotropin releasing hormone)
- CST5 (cystatin D)
- CX3CR1 (C-X3-C motif chemokine receptor 1)
- DAB1 (DAB adaptor protein 1)
- DENND1C (DENN domain containing 1C)
- DICER1 (dicer 1, ribonuclease III)
- DLGAP1 (DLG associated protein 1)
- DLX2 (distal-less homeobox 2)
- DOCK9 (dedicator of cytokinesis 9)
- DRP2 (dystrophin related protein 2)
- EDDM3B (epididymal protein 3B)
- ELK1 (ETS transcription factor ELK1)
- EPHA1 (EPH receptor A1)
- EPO (erythropoietin)
- FAM149A (family with sequence similarity 149 member A)
- FOXB1 (forkhead box B1)
- FPR1 (formyl peptide receptor 1)
- GDF10 (growth differentiation factor 10)
- GLP1R (glucagon like peptide 1 receptor)
- GPR37L1 (G protein-coupled receptor 37 like 1)
- HES2 (hes family bHLH transcription factor 2)
- HLA-DOA (major histocompatibility complex, class II, DO alpha)
- IAPP (islet amyloid polypeptide)
- IFNA2 (interferon alpha 2)
- IGL (immunoglobulin lambda locus)
- KCNAB2 (potassium voltage-gated channel subfamily A regulatory beta subunit 2)
- KLK13 (kallikrein related peptidase 13)
- LARGE1 (LARGE xylosyl- and glucuronyltransferase 1)
- LILRA5 (leukocyte immunoglobulin like receptor A5)
- LRP1 (LDL receptor related protein 1)
- LST1 (leukocyte specific transcript 1)
- LY6G6D (lymphocyte antigen 6 family member G6D)
- LZTS1 (leucine zipper tumor suppressor 1)
- MAPK8IP3 (mitogen-activated protein kinase 8 interacting protein 3)
- MBNL1 (muscleblind like splicing regulator 1)
- MSLN (mesothelin)
- MYOZ1 (myozenin 1)
- NCR1 (natural cytotoxicity triggering receptor 1)
- NMUR1 (neuromedin U receptor 1)
- NPC1L1 (NPC1 like intracellular cholesterol transporter 1)
- OPRL1 (opioid related nociceptin receptor 1)
- OR1A2 (olfactory receptor family 1 subfamily A member 2)
- POU6F1 (POU class 6 homeobox 1)
- PPP1R1A (protein phosphatase 1 regulatory inhibitor subunit 1A)
- PPP4R4 (protein phosphatase 4 regulatory subunit 4)
- PTTG2 (pituitary tumor-transforming 2)
- PYY (peptide YY)
- QPCTL (glutaminyl-peptide cyclotransferase like)
- RASAL1 (RAS protein activator like 1)
- RASGRP2 (RAS guanyl releasing protein 2)
- RBM12B-AS1 (RBM12B antisense RNA 1)
- RBP3 (retinol binding protein 3)
- RCE1 (Ras converting CAAX endopeptidase 1)
- RCN3 (reticulocalbin 3)
- REPS1 (RALBP1 associated Eps domain containing 1)
- RHO (rhodopsin)
- SIGLEC6 (sialic acid binding Ig like lectin 6)
- SIGLEC8 (sialic acid binding Ig like lectin 8)
- SIRT4 (sirtuin 4)
- SLC16A3 (solute carrier family 16 member 3)
- SNCG (synuclein gamma)
- SPI1 (Spi-1 proto-oncogene)
- ST8SIA4 (ST8 alpha-N-acetyl-neuraminide alpha-2,8-sialyltransferase 4)
- STMN2 (stathmin 2)
- SYNPO2L (synaptopodin 2 like)
- TAPT1 (transmembrane anterior posterior transformation 1)
- TEK (TEK receptor tyrosine kinase)
- TMEM176B (transmembrane protein 176B)
- TRAPPC9 (trafficking protein particle complex subunit 9)
- TRPC7 (transient receptor potential cation channel subfamily C member 7)
- TRPV6 (transient receptor potential cation channel subfamily V member 6)
- TSHR (thyroid stimulating hormone receptor)
- TUBB2B (tubulin beta 2B class IIb)
- UBASH3A (ubiquitin associated and SH3 domain containing A)
- VAMP5 (vesicle associated membrane protein 5)
- VTN (vitronectin)
- ZNRF4 (zinc and ring finger 4)

Decreased expression (100):
GDAP1 SPEG H3C7 PAX9 POLR1B ST3GAL5 GMEB1 SLC3A1 CNIH3 TEDC2 PCDHGB5 DIPK1A PLA2G7 KATNBL1 ABHD18 DNAH17 PAIP2B CRYGC IL17RA EGF CXCL2 TNFSF9 NDP METTL16 CRYBB2P1
SLITRK5 FUZ A1CF KIAA0319L SLN VGLL3 TMEM268 CEP112 RAI2 ULBP2 FANCC CLCN5 TNFSF4 GPR176 IFIT3 CDK3 ICOS ATF7IP2 DLK2 PTGS2 NLGN1 PDE8B BRAF KLF3 ZBTB6
MTCP1 DCAF13 LTC4S AFAP1 PPP4R3B DNAAF11 CEP131 THNSL1 WDR76 TXLNG TAGLN3 ZNF254 NT5C ARL14 GMPR RTL10 ONECUT2 ADCY6 PLPPR4 ZNF227 POM121 NR1H3 ERF SIX1 INCENP
ZNF34 H2AC17 PAK3 MGAT4A RNF123 VEZT FLCN GINS4 LMO2 BNC1 GABBR1 RPL23AP32 IFT54 LRRC37A3 TMEM242 ZNF391 OVGP1 SMG9 CHM DMTN PLA2G4A MPP3 RELB BAG4 SERPINI1
